Organism: Homo sapiens
Source: Enrichr library LINCS L1000 Chem Pert
Set type: genes differentially expressed after treatment with a drug or compound
Resource: https://clue.io/

Up-regulated or higher (101):
A4GALT ADAMTS7 ADRB2 AGR2 AKAP13 AKAP8L AKAP9 ALOX5AP ARG1 ARHGAP12 ARHGAP33 C11orf71 CD164 CD4 CEP104 CLCNKB CLEC16A CLEC7A CLU CNKSR1 COCH COL4A3 COX7A2 COX7B CTBP2
CYP2R1 DKFZP434A062 DTL DTX2 EIF5A EPS15 FERMT2 FGA FNDC3A GJB3 GOLGA2 GTF2F1 HAVCR1 HAX1 HBB HCCS HTR5A HUNK HUS1 ICAM2 IFNW1 IL16 INPP4A ITGA5 ITGA8
ITPR1 KANSL2 KCNJ12 KCNMA1 KDM4A LILRA5 LMF2 NABP1 NMT1 NOX4 NPAS2 NPY NQO2 NREP NRTN NRXN2 NSUN6 NUP210 P2RY2 PATJ PDE3B PDE4DIP PHGDH POU3F2 POU4F2
PPFIBP2 PPID PRCP PSMD10 PTK2B PTMA PUS7L PYGL RTN3 SEC23A SIGLEC8 SLC19A4P SPICE1 TAF6 TAOK2 TBC1D1 TELO2 TJP1 TM4SF1 ULK2 XK ZFAND5 ZNF132 ZNF329 ZNF821
ZNF83

Down-regulated or lower (78):
- CDK6 (cyclin dependent kinase 6)
- SLC27A3 (solute carrier family 27 member 3)
- CHKA (choline kinase alpha)
- CEACAM5 (CEA cell adhesion molecule 5)
- PSME2 (proteasome activator subunit 2)
- NOP14-AS1 (NOP14 antisense RNA 1)
- ZMYM2 (zinc finger MYM-type containing 2)
- ZSCAN16 (zinc finger and SCAN domain containing 16)
- BIRC5 (baculoviral IAP repeat containing 5)
- ASB4 (ankyrin repeat and SOCS box containing 4)
- GOLPH3L (golgi phosphoprotein 3 like)
- AKR1C1 (aldo-keto reductase family 1 member C1)
- CAMKK2 (calcium/calmodulin dependent protein kinase kinase 2)
- CRYZ (crystallin zeta)
- PNLIPRP2 (pancreatic lipase related protein 2 (gene/pseudogene))
- F7 (coagulation factor VII)
- GATA3 (GATA binding protein 3)
- HSD17B11 (hydroxysteroid 17-beta dehydrogenase 11)
- HEMK1 (HemK methyltransferase 1, mitochondrial release factors N(5)-glutamine)
- ATXN7L1 (ataxin 7 like 1)
- CSNK1A1 (casein kinase 1 alpha 1)
- CDC25B (cell division cycle 25B)
- ESS2 (ess-2 spliceosome associated protein)
- HSPA8 (heat shock protein family A (Hsp70) member 8)
- SLC25A14 (solute carrier family 25 member 14)
- HLA-DRA (major histocompatibility complex, class II, DR alpha)
- CALCB (calcitonin related polypeptide beta)
- CARMIL1 (capping protein regulator and myosin 1 linker 1)
- GTF2IRD1 (GTF2I repeat domain containing 1)
- GPATCH8 (G-patch domain containing 8)
- ZSCAN12 (zinc finger and SCAN domain containing 12)
- ASGR2 (asialoglycoprotein receptor 2)
- LINC01565 (long independently transcribed non-coding RNA 1565)
- RARB (retinoic acid receptor beta)
- HCG4 (HLA complex group 4)
- ZZEF1 (zinc finger ZZ-type and EF-hand domain containing 1)
- HNRNPL (heterogeneous nuclear ribonucleoprotein L)
- BTC (betacellulin)
- EIF4E2 (eukaryotic translation initiation factor 4E family member 2)
- ZPBP (zona pellucida binding protein)
- DKC1 (dyskerin pseudouridine synthase 1)
- CALM1 (calmodulin 1)
- BLCAP (BLCAP apoptosis inducing factor)
- ABCF1 (ATP binding cassette subfamily F member 1)
- ZYX (zyxin)
- CDC45 (cell division cycle 45)
- NR2F6 (nuclear receptor subfamily 2 group F member 6)
- ADM (adrenomedullin)
- NCAPD2 (non-SMC condensin I complex subunit D2)
- ARHGAP25 (Rho GTPase activating protein 25)
- STK10 (serine/threonine kinase 10)
- CASP3 (caspase 3)
- DNAJC7 (DnaJ heat shock protein family (Hsp40) member C7)
- CRLF2 (cytokine receptor like factor 2)
- CEP83 (centrosomal protein 83)
- CCNH (cyclin H)
- EGFR (epidermal growth factor receptor)
- PMPCA (peptidase, mitochondrial processing subunit alpha)
- CHRNG (cholinergic receptor nicotinic gamma subunit)
- DNAJC22 (DnaJ heat shock protein family (Hsp40) member C22)
- JMJD6 (jumonji domain containing 6, arginine demethylase and lysine hydroxylase)
- FKBP4 (FKBP prolyl isomerase 4)
- WSB1 (WD repeat and SOCS box containing 1)
- EXOC3 (exocyst complex component 3)
- KCNQ1 (potassium voltage-gated channel subfamily Q member 1)
- GRB10 (growth factor receptor bound protein 10)
- EEF1D (eukaryotic translation elongation factor 1 delta)
- BIN1 (bridging integrator 1)
- NGRN (neugrin, neurite outgrowth associated)
- MAP7 (microtubule associated protein 7)
- NHLRC2 (NHL repeat containing 2)
- AKT3 (AKT serine/threonine kinase 3)
- DHRS9 (dehydrogenase/reductase 9)
- RXYLT1 (ribitol xylosyltransferase 1)
- ITGB3 (integrin subunit beta 3)
- R3HDM4 (R3H domain containing 4)
- DOCK2 (dedicator of cytokinesis 2)
- ETHE1 (ETHE1 persulfide dioxygenase)

Gene set: CPC006 RKO 6H-manumycin a-9.07999992371
